# BRD-A17535965_Gelsemine_A549_24.0_h_10.0_um

Organism: Homo sapiens
Source: Harmonizome dataset LINCS L1000 CMAP Signatures of Differentially Expressed Genes for Small Molecules
Set type: small molecule perturbation
Association: gene-small molecule associations by differential expression of gene following small molecule perturbation
Measurement: gene expression by L1000 assay

Increased expression (57):
- TCEAL2 (transcription elongation factor A like 2)
- 1060P11.3
- COLEC12 (collectin subfamily member 12)
- ATP11B (ATPase phospholipid transporting 11B (putative))
- NVL (nuclear VCP like)
- PRUNE2 (prune homolog 2 with BCH domain)
- DLK1 (delta like non-canonical Notch ligand 1)
- ITGAM (integrin subunit alpha M)
- STON1 (stonin 1)
- FLRT2 (fibronectin leucine rich transmembrane protein 2)
- MEIS2 (Meis homeobox 2)
- DEPP1 (DEPP autophagy regulator 1)
- NEB (nebulin)
- SERPINA1 (serpin family A member 1)
- A2M (alpha-2-macroglobulin)
- ITGA4 (integrin subunit alpha 4)
- PLXNC1 (plexin C1)
- SHB (SH2 domain containing adaptor protein B)
- SOX11 (SRY-box transcription factor 11)
- SCGB2A2 (secretoglobin family 2A member 2)
- E2F2 (E2F transcription factor 2)
- TRIM13 (tripartite motif containing 13)
- SLC7A7 (solute carrier family 7 member 7)
- DPP4 (dipeptidyl peptidase 4)
- KCTD12 (potassium channel tetramerization domain containing 12)
- CD52 (CD52 molecule)
- SCGB1D2 (secretoglobin family 1D member 2)
- COL4A5 (collagen type IV alpha 5 chain)
- SLC2A3 (solute carrier family 2 member 3)
- SLC6A8 (solute carrier family 6 member 8)
- LAPTM5 (lysosomal protein transmembrane 5)
- IQGAP1 (IQ motif containing GTPase activating protein 1)
- BEX1 (brain expressed X-linked 1)
- COG7 (component of oligomeric golgi complex 7)
- RNASE1 (ribonuclease A family member 1, pancreatic)
- CPB1 (carboxypeptidase B1)
- VCAN (versican)
- THBS1 (thrombospondin 1)
- CCL5 (C-C motif chemokine ligand 5)
- CDC42EP3 (CDC42 effector protein 3)
- IFNAR1 (interferon alpha and beta receptor subunit 1)
- PAX5 (paired box 5)
- RCBTB2 (RCC1 and BTB domain containing protein 2)
- LDOC1 (LDOC1 regulator of NFKB signaling)
- AQP9 (aquaporin 9)
- RARRES2 (retinoic acid receptor responder 2)
- CEACAM1 (CEA cell adhesion molecule 1)
- GUCY1A1 (guanylate cyclase 1 soluble subunit alpha 1)
- C5AR1 (complement C5a receptor 1)
- PEG10 (paternally expressed 10)
- CYBB (cytochrome b-245 beta chain)
- FABP4 (fatty acid binding protein 4)
- PTGIS (prostaglandin I2 synthase)
- LPAR6 (lysophosphatidic acid receptor 6)
- SYNE3 (spectrin repeat containing nuclear envelope family member 3)
- EGFL6 (EGF like domain multiple 6)
- CCND2 (cyclin D2)

Decreased expression (30):
- SERPINE2 (serpin family E member 2)
- ALDH1A3 (aldehyde dehydrogenase 1 family member A3)
- NAB1 (NGFI-A binding protein 1)
- MCUR1 (mitochondrial calcium uniporter regulator 1)
- CTSB (cathepsin B)
- SCAND1 (SCAN domain containing 1)
- SFN (stratifin)
- TECR (trans-2,3-enoyl-CoA reductase)
- ATP6V1D (ATPase H+ transporting V1 subunit D)
- TSPAN13 (tetraspanin 13)
- SORD (sorbitol dehydrogenase)
- KRT10 (keratin 10)
- AQP3 (aquaporin 3 (Gill blood group))
- RCAN1 (regulator of calcineurin 1)
- GPX3 (glutathione peroxidase 3)
- MT1X (metallothionein 1X)
- CPS1 (carbamoyl-phosphate synthase 1)
- KRT16 (keratin 16)
- DKK1 (dickkopf Wnt signaling pathway inhibitor 1)
- CHPT1 (choline phosphotransferase 1)
- CXCL8 (C-X-C motif chemokine ligand 8)
- SPRR1A (small proline rich protein 1A)
- PDLIM4 (PDZ and LIM domain 4)
- BZW2 (basic leucine zipper and W2 domains 2)
- SERPINB3 (serpin family B member 3)
- CLU (clusterin)
- UAP1 (UDP-N-acetylglucosamine pyrophosphorylase 1)
- MT1F (metallothionein 1F)
- DNAJB1 (DnaJ heat shock protein family (Hsp40) member B1)
- CDKN2A (cyclin dependent kinase inhibitor 2A)
